LJP009 PC3 24H-GSK-1059615-3.33
Homo sapiens, Enrichr library LINCS L1000 Chem Pert

Set type: genes differentially expressed after treatment with a drug or compound
Resource: https://clue.io/

Up-regulated or higher (116):
- CST3 (cystatin C)
- GORASP2 (golgi reassembly stacking protein 2)
- MAGED2 (MAGE family member D2)
- CCPG1 (cell cycle progression 1)
- TFPI (tissue factor pathway inhibitor)
- LBH (LBH regulator of Wnt signaling pathway)
- CSGALNACT1 (chondroitin sulfate N-acetylgalactosaminyltransferase 1)
- TFF1 (trefoil factor 1)
- CCL20 (C-C motif chemokine ligand 20)
- RASGRP1 (RAS guanyl releasing protein 1)
- SQSTM1 (sequestosome 1)
- NET1 (neuroepithelial cell transforming 1)
- AGR2 (anterior gradient 2, protein disulphide isomerase family member)
- CDK19 (cyclin dependent kinase 19)
- YIPF3 (Yip1 domain family member 3)
- ARF4 (ARF GTPase 4)
- CP (ceruloplasmin)
- FOXO4 (forkhead box O4)
- TTC3 (tetratricopeptide repeat domain 3)
- H2AC6 (H2A clustered histone 6)
- LIMS1 (LIM zinc finger domain containing 1)
- TRAM1 (translocation associated membrane protein 1)
- DNAJC12 (DnaJ heat shock protein family (Hsp40) member C12)
- KDM5A (lysine demethylase 5A)
- SEC62 (SEC62 preprotein translocation factor)
- PDIA5 (protein disulfide isomerase family A member 5)
- VNN1 (vanin 1)
- PMEPA1 (prostate transmembrane protein, androgen induced 1)
- IGFBP4 (insulin like growth factor binding protein 4)
- SAT1 (spermidine/spermine N1-acetyltransferase 1)
- MAFF (MAF bZIP transcription factor F)
- PAN2 (poly(A) specific ribonuclease subunit PAN2)
- ITGA3 (integrin subunit alpha 3)
- ABCC3 (ATP binding cassette subfamily C member 3)
- GRN (granulin precursor)
- ST3GAL5 (ST3 beta-galactoside alpha-2,3-sialyltransferase 5)
- DYNLT3 (dynein light chain Tctex-type 3)
- SRRM2 (serine/arginine repetitive matrix 2)
- GLG1 (golgi glycoprotein 1)
- XIST (X inactive specific transcript)
- COL4A2 (collagen type IV alpha 2 chain)
- KDELR3 (KDEL endoplasmic reticulum protein retention receptor 3)
- TGM2 (transglutaminase 2)
- FOXN3 (forkhead box N3)
- HDAC6 (histone deacetylase 6)
- MBNL2 (muscleblind like splicing regulator 2)
- SEL1L3 (SEL1L family member 3)
- ERGIC3 (ERGIC and golgi 3)
- PLEKHA5 (pleckstrin homology domain containing A5)
- TMEM214 (transmembrane protein 214)
- ATP1B1 (ATPase Na+/K+ transporting subunit beta 1)
- PNRC1 (proline rich nuclear receptor coactivator 1)
- TPBG (trophoblast glycoprotein)
- ATP9A (ATPase phospholipid transporting 9A)
- SLC6A14 (solute carrier family 6 member 14)
- RAPGEF2 (Rap guanine nucleotide exchange factor 2)
- SNHG32 (small nucleolar RNA host gene 32)
- BRD2 (bromodomain containing 2)
- SOX4 (SRY-box transcription factor 4)
- RARRES1 (retinoic acid receptor responder 1)
- KYNU (kynureninase)
- ELK3 (ETS transcription factor ELK3)
- IDS (iduronate 2-sulfatase)
- LY75 (lymphocyte antigen 75)
- TIMP3 (TIMP metallopeptidase inhibitor 3)
- BTG1 (BTG anti-proliferation factor 1)
- TENT5A (terminal nucleotidyltransferase 5A)
- TAPBP (TAP binding protein)
- ADGRG6 (adhesion G protein-coupled receptor G6)
- OSBPL9 (oxysterol binding protein like 9)
- SERINC3 (serine incorporator 3)
- HSPG2 (heparan sulfate proteoglycan 2)
- TMEM45A (transmembrane protein 45A)
- RABAC1 (Rab acceptor 1)
- RELB (RELB proto-oncogene, NF-kB subunit)
- TCN1 (transcobalamin 1)
- GOLGA5 (golgin A5)
- PIK3IP1 (phosphoinositide-3-kinase interacting protein 1)
- ATRX (ATRX chromatin remodeler)
- TNFSF10 (TNF superfamily member 10)
- CCDC92 (coiled-coil domain containing 92)
- TNFRSF21 (TNF receptor superfamily member 21)
- S100P (S100 calcium binding protein P)
- SEC31A (SEC31 homolog A, COPII component)
- ITGAV (integrin subunit alpha V)
- BHLHE41 (basic helix-loop-helix family member e41)
- CEACAM6 (CEA cell adhesion molecule 6)
- TSPAN13 (tetraspanin 13)
- FNDC3B (fibronectin type III domain containing 3B)
- ITGB5 (integrin subunit beta 5)
- COL4A1 (collagen type IV alpha 1 chain)
- TMEM59 (transmembrane protein 59)
- STK38L (serine/threonine kinase 38 like)
- LAMA3 (laminin subunit alpha 3)
- EPS8 (EGFR pathway substrate 8, signaling adaptor)
- PDLIM5 (PDZ and LIM domain 5)
- OLFML2A (olfactomedin like 2A)
- YPEL5 (yippee like 5)
- HDLBP (high density lipoprotein binding protein)
- BASP1 (brain abundant membrane attached signal protein 1)
- TCIM (transcriptional and immune response regulator)
- CPS1 (carbamoyl-phosphate synthase 1)
- GPATCH8 (G-patch domain containing 8)
- NISCH (nischarin)
- HLA-E (major histocompatibility complex, class I, E)
- SLC2A10 (solute carrier family 2 member 10)
- DKK1 (dickkopf Wnt signaling pathway inhibitor 1)
- WDR45 (WD repeat domain 45)
- TPP1 (tripeptidyl peptidase 1)
- CCN2 (cellular communication network factor 2)
- DHRS3 (dehydrogenase/reductase 3)
- PRSS23 (serine protease 23)
- OS9 (OS9 endoplasmic reticulum lectin)
- FCGBP (Fc gamma binding protein)
- SEMA3A (semaphorin 3A)
- TGFBI (transforming growth factor beta induced)

Down-regulated or lower (122):
AASDHPPT, ACAT1, ADIRF, AK4, APOBEC3B, BNIP3, C7, CADM1, CCNB1, CELF2, CENPU, CEP15, CES1, COPS3, CPA3, CSE1L, DES, DLAT, DLD, DPT, DTL, EIF5A, ENO1, EPN2, FABP5,
FAM162A, FEN1, FH, FHL1, FOSL1, FXYD6, G3BP1, GINS1, GINS2, GPI, GPNMB, GSTO1, GTF3A, GYG1, H2AX, HSPB8, HSPD1, HSPH1, IDH3A, IGHM, IL1R2, JCHAIN, JPT1, KPNA2, KPNA3,
LTF, MAPKAPK3, MCM6, ME2, MELK, MFAP4, MICU2, MIPEP, MLLT11, MMP12, MRPL35, MRPL57, MRPS7, MTCH2, MTERF3, MYH10, NOL11, NUP85, PAICS, PCLAF, PCNA, PDGFRA, PDLIM3, PHB1, PHLDA1,
PLN, POLE2, PPIF, PSMD11, PSMG1, PUS7, RANBP1, RARRES2, RBM34, RFC3, RGS2, RRAGD, RRM1, RRM2, S100A2, SDHB, SERPING1, SFN, SMAD1, SNRNP25, SNX10, SPON1, SPRR1A, SPRR1B, SPRR2B,
STAR, STMN1, SUV39H1, TCF21, TCTN1, TFDP1, TFRC, TMEM97, TNNC1, TRIP13, TSPYL5, TTN, TYMS, UCHL3, UGP2, UNG, UPP1, VCAN, VDAC3, VRK1, ZMYM2, ZWINT
